BRD-K68174511_torin-2_MDAMB231_3_h_1.11_um
Homo sapiens, Harmonizome dataset LINCS L1000 CMAP Signatures of Differentially Expressed Genes for Small Molecules

Set type: small molecule perturbation
Association: gene-small molecule associations by differential expression of gene following small molecule perturbation
Measurement: gene expression by L1000 assay

Increased expression (48):
1060P11.3, AGAP1, ANKRD10, ARID5B, ARL4C, AURKB, BTG1, CBLB, CCNG2, CD55, CDKN1C, CGA, DAPK1, DDIT4, DSP, DUSP4, EFNA1, GAB2, GRB10, H1-0, HBP1, HMOX1, HPSE, HSD17B11, ITPR3,
JUP, MYRF, NPC1, PPL, PTGES, RALGDS, RARRES1, RIOK3, SAT1, SEL1L3, SLPI, SQSTM1, SRSF7, ST6GALNAC5, STX1A, TM4SF4, TNFAIP2, TOB1, TOM1L1, TPD52, TSC22D3, TXNIP, WSB1

Decreased expression (57):
A2M, ACTN1, ADO, ALDH5A1, ARHGEF6, CA1, CADM1, CCN2, CCND1, CD74, CD99, CDC25A, CHI3L1, CKB, COL1A1, COL1A2, COL3A1, COL6A1, CSRP2, CXADR, DKK3, DLC1, EDNRA, EGR2, FABP7,
FHL1, FN1, FOSL1, GNAS, GSTM3, GULP1, HBB, ID3, IL1R2, ITGB2, KRT13, LEF1, LEPROTL1, LTF, MATN2, MFAP3L, NELL2, NKX3-1, PDE8B, PFN2, PLAC8, PROM1, PTN, RCAN1, RRS1,
S100A8, SDC2, SORL1, SPARC, TSPAN7, UQCRFS1, USP46
